# AD-30-VB23_1uM

Organism: Homo sapiens
Source: Harmonizome dataset NIBR DRUG-seq U2OS MoA Box Gene Expression Profiles
Set type: drug perturbation
Association: gene-drug perturbation associations by differential expression of gene following drug perturbation
Measurement: gene expression by RNA-seq

Dose=1uM, Rotenone, Apoptosis Inducers;NADH-Ubiquinone Oxidoreductase (Complex I) Inhibitors;Non-Steroidal Antiinflammatory Drugs;Electron Transport Chain Inhibitors;Electron transport chain inhibitor targeting NDUFS1, NOX4, NOX5 (Novartis, 6758)

Increased expression (72):
- MT2A (metallothionein 2A)
- TIMP1 (TIMP metallopeptidase inhibitor 1)
- UPP1 (uridine phosphorylase 1)
- CDPF1 (cysteine rich DPF motif domain containing 1)
- CCL4L2 (C-C motif chemokine ligand 4 like 2)
- CDC20 (cell division cycle 20)
- TGM2 (transglutaminase 2)
- CCL3 (C-C motif chemokine ligand 3)
- KRTAP2-3 (keratin associated protein 2-3)
- ZNF593 (zinc finger protein 593)
- HRNR (hornerin)
- KRT18 (keratin 18)
- RPLP2 (ribosomal protein lateral stalk subunit P2)
- SMAGP (small cell adhesion glycoprotein)
- IL1A (interleukin 1 alpha)
- KISS1 (KiSS-1 metastasis suppressor)
- SAA2 (serum amyloid A2)
- VGF (VGF nerve growth factor inducible)
- EFHD2 (EF-hand domain family member D2)
- CD63 (CD63 molecule)
- RPS15 (ribosomal protein S15)
- CCL4 (C-C motif chemokine ligand 4)
- ESM1 (endothelial cell specific molecule 1)
- OCIAD2 (OCIA domain containing 2)
- TMSB10 (thymosin beta 10)
- CLMB (calcimembrin)
- RPS2 (ribosomal protein S2)
- MYEOV (myeloma overexpressed)
- PDLIM4 (PDZ and LIM domain 4)
- PPIF (peptidylprolyl isomerase F)
- SSR3 (signal sequence receptor subunit 3)
- DMKN (dermokine)
- PHC2 (polyhomeotic homolog 2)
- C19orf33 (chromosome 19 open reading frame 33)
- SDC4 (syndecan 4)
- RPL14 (ribosomal protein L14)
- KIFC3 (kinesin family member C3)
- GDF15 (growth differentiation factor 15)
- SYTL3 (synaptotagmin like 3)
- RHOF (ras homolog family member F, filopodia associated)
- MT1E (metallothionein 1E)
- PLEC (plectin)
- KRT15 (keratin 15)
- RPL28 (ribosomal protein L28)
- GSTO1 (glutathione S-transferase omega 1)
- CD44 (CD44 molecule (IN blood group))
- ATP6V0B (ATPase H+ transporting V0 subunit b)
- PXDN (peroxidasin)
- PHLDA2 (pleckstrin homology like domain family A member 2)
- CORO7-PAM16 (CORO7-PAM16 readthrough)
- TM4SF1 (transmembrane 4 L six family member 1)
- ETV5 (ETS variant transcription factor 5)
- COTL1 (coactosin like F-actin binding protein 1)
- RAC2 (Rac family small GTPase 2)
- RPS19BP1 (ribosomal protein S19 binding protein 1)
- DRAP1 (DR1 associated protein 1)
- MT1H (metallothionein 1H)
- TRIB3 (tribbles pseudokinase 3)
- GADD45GIP1 (GADD45G interacting protein 1)
- SPNS1 (SPNS lysolipid transporter 1, lysophospholipid)
- ITM2C (integral membrane protein 2C)
- BCL2A1 (BCL2 related protein A1)
- FRMD4A (FERM domain containing 4A)
- TAGLN (transgelin)
- NNMT (nicotinamide N-methyltransferase)
- CSF2 (colony stimulating factor 2)
- KRT34 (keratin 34)
- NLRP3 (NLR family pyrin domain containing 3)
- NFKBIE (NFKB inhibitor epsilon)
- FOSL1 (FOS like 1, AP-1 transcription factor subunit)
- MRPL13 (mitochondrial ribosomal protein L13)
- FAU (FAU ubiquitin like and ribosomal protein S30 fusion)

Decreased expression (50):
MAGED1 TPM1 TUBB PDLIM1 DHRS2 TMSB4X CXCL14 JPT1 RRM2 PCLAF AP1M2 LRRN1 UBE2C ANXA10 TOP2A CALM2 ZXDB FADS2 CLPTM1L CTSL MELK ACKR3 EDN2 TMEM37 BMP4
TUBB4B GNAZ NDUFS2 PDXK RHOBTB3 CPA4 RTKN2 MCM3 GADD45B CSE1L DNMT1 SDC2 NAP1L1 ARL6IP1 TCF19 STMN1 COL1A1 SCD RUSC1 DNAJC1 SCX CDKN2D FAM111A GLS2 PLCE1

Link: https://pubchem.ncbi.nlm.nih.gov/compound/6758
